# Cisplatin-2 mg/kg in Saline-Rat-Kidney-5d

Organism: Rattus norvegicus
Source: Enrichr library DrugMatrix
Set type: genes differentially expressed in rat or human cells and tissues after a compound
Resource: https://ntp.niehs.nih.gov/drugmatrix/

Up-regulated or higher (322):
C5h1orf210, Prodh1, Hand1, Phlda3, Ywhae, Slc34a2, Pdcd6ip, Snx2, Anxa2, Hopx, Ciao2a, Mrpl15, Vmp1, Sorbs1, Ctsd, Arf4, Il33, Pip4k2c, Rbm3, Ubl3, Btf3, Rpl23, Cmbl, Akt2, Rps19,
Higd2a, Ccng1, Tpt1, Srsf11, Cstb, Acaa2, Ybx1, Hoga1, Dcn, Ndufs6, Prdx1, Eef1g, Clpx, Acsl4, Cdh1, Bmp1, Npm1, Gabarap, Srxn1, Gspt1, Tubb4b, Glyatl2, Havcr1, Kcna2, Cebpd,
Timm23, Mgmt, Psmb4, Rps17, Tgif1, Tceal8, Hadhb, Plat, Cdc50a, Spp1, Rpl35a, Txn1, Atp6v0b, Cops9, Snrpb, Cd2ap, Psma6, Tsc22d1, Timm10, Cotl1, Tmem176a, Chpt1, Rbp1, Plk2, Cd44,
Rida, Tes, Pabir1, Tbca, UGT1A6, Csrp1, Irak2, Pck1, Rpl13a, Ndfip1, Ctsl, Guk1, Lamtor2, Rab11a, Hspe1, Clta, Kti12, Churc1, Ppp1r36, Epcam, Dstn, Itprid2, Grpel1, Mgp, Smad5,
Snn, Hmgb1, Phb2, Decr1, Arl6ip5, Snx5, Anxa1, Calm2, Sult1c2a, Ifrd1, Farsb, Npc2, Son, Cd74, Btg2, Cryab, Rack1, RT1-DMb, Rpl32, Cox7b, Tmed2, Tnfsf13, Rbbp7, Tyrobp, Crb3,
Rps6, Gstp1, Ddit4l, G3bp2, Cp, Rfk, Pfdn5, Fbxo22, Amfr, Bcl7c, Glrx3, Mdh2, Fth1, Eif5, Wfdc2, Gsta3, Shisa5, Tceal9, Rab5if, Apoa1, Cdkn1c, Psme1, Gchfr, Mrps28, Rps8,
Ctsh, Gdi2, Srsf5, Septin2, Psmb10, Tnfrsf12a, Txnip, Sdhd, Ldha, RGD1563521, Mrpl53, Ninj1, Ppp1cb, Calml4, Erap1, C1qc, Rps7-ps20, Sulf2, Ehhadh, Tomm20, Hypk, RGD1561181, Uba2, Per1, Gpc4,
Zeb1, Wdr77, Fat1, G6pd, Gpnmb, Btf3l4, Col4a5, Gadd45a, Nop10, Rpl39, Rps11, Rps5, Rpl10, Dusp11, Ei24, Mrps25, Id2, Cxcl11, Minpp1, Etfb, S100a16, Aadat, Nap1l1, Wls, Ube2b,
Ccl6, Eif4a1, Myh9, Hnrnpk, Hdip1, Rpl29, Slc7a9, Lyz2, Cib1, Atp1b1, Gdf15, Ephx1, Nme2, Zfand6, Uba3, Rpl10a, Bzw2, Ndufa3, Plac8, Atp5mc1, Gsr, Rps15, Selenof, Atp6v1f, Ciao2b,
B3galnt1, Atp5f1c, Hsd17b10, Rhoc, Hcfc1r1, Ppp1ca, Ndrg1, Tspan8, Sert1, Psme2, Cdkn1a, Bsg, Selenow, Rbis, Ranbp9, Pold4, S100a10, Adprs, RT1-Da, Adamts1, Rps20, Pnrc1, Capg, Itm2c, Zfp638,
Ankrd13c, Sdcbp, Brk1, Smtnl2, Rps3a, Ddx39a, Nfe2l2, Mat2b, Immt, Ccl2, Cltrn, Cct2, Mrps35, Atp6v0e2, Enc1, Krcc1, Tmem252, Uqcrh, Atp5mf, Pdcd2, Comt, Tuba1b, Memo1, Slc22a18, Vps29,
Tmem205, Lamb1, Bdh2, Ndufb11, Ets2, Ndufs2, Rpsa, Ewsr1, Uhrf2, Folr1, Nid2, Ndufb8, Tagln, Gnpnat1, Akr1b15, Rps10, Tmem43, Rarres2, Selenoh, Gpx2, Dcxr, Lcn2, Zc3h15-ps3, Aldh6a1, Sctr,
S100a4, Pts, Ran, Tagln2, Dnaja2, Eif2s2, Smim26, Lyplal1, Rpl6, Tgoln2, Ssr2, Clu, Nit2, Popdc2, Lgals3, Ldhal1, Use1, Sap18, Clec4f, Slc15a1, Col6a3, Tmem208

Down-regulated or lower (278):
Abhd14a, Abhd14b, Abhd17c, Acsm2, Acss2, Acy1, Acyp1, Adora3, Agxt2, Ahcy, Aifm1, Ak3, Akr1a1, Akr7a3, Anapc5, Anp32a, Anpep, Ap2m1, Apcs, Arl2bp, Aspg, Atp5f1a, Atp5mc2, Atp5mc3, Atp5po,
Atp6ap2, Atrnl1, Banf1, Bckdhb, Bckdk, Bend5, Bex3, Bkgd, Bnip3l, Bri3, C13h1orf115, C13h1orf116, C18h18orf32, Calb1, Camk2n1, Canx, Ccdc47, Cdc42, Cdipt, Cdo1, Ces1c, Ciapin1, Cisd1, Cisd3, Clybl,
Cndp1, Coa5, Commd8, Copb2, Coprs, Cops6, Copz1, Cox19, Cpq, Crtap, Crym, Cryz, Csad, Csde1, Ctdsp1, Cul3, Cuta, Cux1-ps1, Cx3cl1, Cxxc5, Cycs, Cyp2e1, Dao, Degs1, Dio1,
Dmgdh, Dpp4, Dpp7, Dusp3, Eci3, Eef2, Egf, Ehd1, Eif4g2, Enpep, Entpd4, Eps8, Erp29, Espn, Etnk1, Fahd1, Fahd2a, Fbln5, Fbxw5, Fh, Fhl1, Fmo1, Fmo3, Fn3k, Fxyd2,
G6pc1, Galm, Galnt11, Gatm, Gc, Gclc, Gclm, Ggh, Ghdc, Gipc1, Glb1, Glod5, Gng13, Gpm6a, Gpx3, Grhpr, Gss, Gsta2, Gstt3, Gucy1b2, Haao, Hadh, Hbs1l, HIST1H4B, Hmga2,
Hmgn1, Hnmt, Hrg, Hsbp1, Hspa5, Iah1, Idh3g, Igfbp5, Igsf11, Inhbe, Ip6k1, Jade1, Kctd6, Kgd4, Khk, Kiaa1191, Kifc1, Kmt2b, Lactb2, Lamp1, Larp4b, Ldhb, Ldhd, Lhpp, LOC100125365,
LOC103690178, LOC302085, LOC690109, Lrp2, Lrpap1, Macrod1, Mdh1, Med1, Mesd, Mgst1, Micos10, Mif, Mmp2, Mpc1, Mpp1, Mrfap1, Mrpl28, Msrb1, Mtarc2, Nat8f3, Ndufa10l1, Ndufaf8, Ndufb5, Ndufs7, Nedd8,
Nherf1, Nit1, Nlgn2, Nnt, Nomo1, Nrep, Nudt16l1, Odc1, Osbpl9, Osgin1, Pacsin2, Pah, Palm2akap2, Pcca, Pccb, Pecr, Pgam1, Pgap6, Pgk1, Pitpnb, Pkig, Pklr, Plau, Ppp1cc, Ppp1r1a,
Ppp1r1b, Prodh2, Prph, Prss8, Psmd6, Psme4, Ptgds, PTHR1, Pyroxd2, Rab29, Rbm10, Rbm8a, Rbpms2, Ren, RGD1564906, Rhcg, Rhot1, Rmnd5a, Rnpep, Rtl8a, S100a1, Samm50, Scn4a, Sdc2, Sdhb,
Selenop, Serp1, Sf3b2, Sgta, Slc17a5, Slc19a1, Slc22a2, Slc25a3, Slc25a30, Slc2a5, Slc35b3, Slc39a8, Slc3a1, Slc4a4, Slc7a12, Slc7a7, Slco1a1, Slco1a8, Smagp, Smpd1, Snx3, Sod1, Sostdc1, Sparc, Spats2,
Spp2, Sptbn1, Stard7, Suclg1, Dst, Sypl1, Taldo1, Tcea3, Tcp1, Tff3, Timm8a1, Tle5, Tmem256, Tmlhe, Tns1, Tollip, Trim35, Tst, Uap1l1, Ugdh, Umod, Upb1, Urod, Uso1, Wdfy1,
Wsb2, Xpo7, Ywhah
